# Hydrochlorothiazide-1500 mg/kg in CMC-Rat-Kidney-1d

Organism: Rattus norvegicus
Source: Enrichr library DrugMatrix
Set type: genes differentially expressed in rat or human cells and tissues after a compound
Resource: https://ntp.niehs.nih.gov/drugmatrix/

Up-regulated or higher (329):
Abcb6, Abcf2, Abtb2, Acadvl, Acly, Acox1, Acsl4, Acsm2, Adora3, Afg3l2, Agxt2, Akt2, Aldh3a2, Amhr2, Anapc11, Ankrd37, Ap2m1, Asxl1, Atp1b1, Atp5f1d, Atp5mc1, Atp5mc2, Atp5pb, Atp6v0b, Atp6v0e2,
Atp6v1c1, Baat, Bacc1, Baz1b, Bsg, C18h18orf32, C1h11orf58, C5h1orf210, Capn15, Card19, Cdc50a, Cdc5l, Cdipt, Cdk1, Ces1c, Ciao2a, Cisd3, Clec4f, Clic5, Clpp, Cltrn, Cmbl, Cmc1, Coa5, Cope,
Cops6, Cpa3, Cpeb4, Cpq, Cpt1a, Crat, Creb1, Crym, Cstb, Ctdsp1, Cth, Cubn, Cul3, Cuta, Cx3cl1, Cxcl12, Cycs, Cyp2c11, Cyp4a8, Dao, Dapk1, Dio1, Dlat, Dlc1, Dnpep,
Dohh, Dpp7, Dus1l, Dusp11, Dusp2, Eci3, Egfl8, Eif5, Enpep, Ethe1, Fahd2a, Fbp1, Fbxw5, Fgf9, Fh, Fkbp1a, Fmo1, Folr1, Ftcd, Fth1, Fuom, Furin, G0s2, Gatm, Gdi2,
Ghdc, Glb1, Gldc, Glyatl2, Gprc5c, Gpx3, Grhpr, Grm7, Gsta2, Gsta3, Gstp1, Haao, Hadh, Hadhb, Hao2, Herpud1, Higd2a, Hikeshi, Hipk1, Hmga2, Hnmt, Hpn, Hprt1, Hsd11b2, Hspa5,
Hspa8, Hspbap1, Hspe1, Htra1, Iah1, Idh3g, Igfbp2, Ilk, Inhbe, Inmt, Irak1, Kat5, Katnbl1, Kcna2, Kgd4, Khk, Kifc1, Klf15, Lamtor1, Lamtor2, Laptm4b, Ldha, Ldhal1, LOC302085, LOC685548,
Lrpap1, Lrpprc, Ltap1, Mag, Map3k12, Marchf6, Mbd3, Mcee, Me1, Mecp2, Men1, Mif, Mpc1, Mrpl10, Mrpl15, Mrpl16, Mrpl32, Mrps11, Mrps23, Mrps25, Mrps5, Mrps9, Msrb1, Mtarc2, Myof,
Nap1l4, Napg, Nat8f3, Naxd, Ndel1, Ndufb8, Ndufs7, Nedd4, Nfe2l2, Nherf1, Nipsnap1, Nit2, Nlgn2, Nme1, Npm1, Nptxr, Nr1h3, Nr1h4, Ntmt1, Nubp1, Nudt16l1, Ogfrl1, Olfml1, P4hb, Papss1,
Pbld1, Pcca, Pccb, Pck1, Pef1, Per1, Perp, Pet100, Pklr, Pld2, Pnpla2, Pold4, Ppa1, Ppfia4, Ppp1ca, Ppp1cc, Ppp1r18, Ppp2ca, Ppp3r1, Prdx1, Prodh2, Prom1, Prpsap2, Psma4, Psmb7,
Psmd13, Psmd2, Psmd3, Psmd4, Psme1, Pxmp4, Rab3ip, Rap1gap, Rapgef5, Rarres2, Rbpms, Rdh5, Ren, RGD1561181, RGD1564906, Rho, Rhoc, Rims2, Rin2, Rnf5, Rpl10, Rpl12, Rpl32, Rpl6, Rps11,
Rps20, Rrp7a, Sars1, Sat2, Scoc, Scp2, Sctr, Sdcbp, Sdf2l1, Sdhb, Sdhd, Selenof, Sephs1, Sephs2, Serpini2, Sertad1, Sfrp2, Sft2d1, Slc22a1, Slc22a12, Slc22a18, Slc25a4, Slc25a45, Slc2a2, Slc37a4,
Slc3a1, Slc44a4, Slc49a4, Slc6a18, Slco1a1, Smad5, Snn, Sod2, Spats2, Sptbn1, Srsf11, Srsf5, Suclg1, Sult1c2a, Tagln2, Taldo1, Tarbp2, Tbca, Tff3, Tgoln2, Thnsl2, Timm13, Tmed2, Tmem223, Tmem252,
Tmem50a, Tmem51, Tmlhe, Tmpo, Tnf, Tnfsf12, Tpt1, Trappc2l, Trappc6a, Trir, Tst, Tuba1b, Tubb4b, Txndc12, Ubqln1, Ugdh, UGT1A6, Ung, Uqcc2, Uqcrc2, Usp40, Vkorc1, Vps25, Vps29, Vps51,
Wbp2, Xpo1, Yrdc, Ywhah

Down-regulated or lower (271):
Aadat, Abcb10, Abhd17c, Acss2, Actr10, Acy1, Ak3, Ak4, Akap17a, Akap4, Akr1a1, Akr1b1, Aldh6a1, Amfr, Ankrd13c, Anpep, Anxa5, Apoo, Arf4, Arl8b, Atg12, Atp5f1a, Atp5f1c, Atp5mc3, Atp6v1a,
Babam2, Bach1, Banf1, Bckdhb, Bkgd, Bpgm, Bpnt1, Bri3, Btg2, C13h1orf115, Calb1, Calm2, Camk2n1, Casr, Ccl6, Cd63, Cd74, Cdc42, Cdv3l1, Cfl1, Chpt1, Chst10, Churc1, Cisd1, Clpx,
Clta, Cnot10, Col4a1, Commd8, Comt, Cox18, Cpne3, Cr1l, Cryz, Csrp1, Cxxc5, Cyp2e1, Dcn, Dcxr, Ddx6, Defb1, Depp1, Dgkg, Dhrs11, Dph3, Dusp7, Dyrk2, Ece1, Echs1, Eef1b2,
Ehd1, Eif5b-ps1, Eln, Emcn, Esd, Etfb, Fam120a, Fhl1, Flna, Fos, Fxyd2, Fyttd1, Gabarap, Galnt11, Ggh, Gk, Glul, Guk1, H1f0, Hdac7, Hdip1, Hexa, HIAT1, Hibadh, Hmgn1,
Hmgn3, Hnrnpm, Hp1bp3, Hpgd, Hsbp1, Hspa4, Ibsp, Id2, Igfbp3, Igfbp5, Immt, Irf2bpl, Isyna1, Jade1, Kank1, Kdelr1, Kiaa1191, Klc1, Kmt5a, Lamp1, Lcp1, Ldhb, LOC100125365, LOC100910973, LOC103690178,
LOC690109, Lrp2, Lsm5, Lypla2, Maf, Manba, Mesd, Mgst1, Micos10, Mrfap1, Mrpl27, Mrpl41, Mrps33, Mrps7, Myh9, Napa, Ndrg1, Ndufa3, Ndufb10, Ndufb11, Ndufb5, Ndufv2, Nedd4l, Nedd8, Nfib,
Nit1, Nlrp6, Nme2, Nob1, Nop53, Nrep, Nupr1, Odc1, Osgin1, Pacc1, Pecr, Pgam1, Plau, Pllp, Plpp3, Pnrc1, Popdc2, Ppfibp1, Prph, Psat1, Psenen, Psma5, Psma6, Psmc2, Psme2,
Ptpn11, Pts, Pttg1ip, Pxmp2, Qki, Rab11a, Rab17, Rab29, Rack1, Ranbp1, Rbbp7, Rbis, Rbm39, Rbm8a, Rbp1, Retsat, Rida, Rmnd5a, Rnaset2, Rnf19a, Rpl10a, Rpl23, Rpl29, Rpl39, Rps17,
Rps3a, Rps6, Rps8, Rreb1, RT1-Da, Rtcb, S100a4, Samm50, Selenoh, Selenop, Sft2d2, Slc22a2, Slc25a30, Slc35b3, Slc4a4, Smpd1, Snrnp27, Snrpel1, Snw1, Snx3, Snx6, Sod1, Son, Sorbs1, Sostdc1,
Sparc, Spop, Spp1, Srrm2, St3gal6, Stard7, Stmn1, Stx7, Sub1, Dst, Swi5, Sypl1, Tgm2, Tmem167b, Tmem175, Tmem183a, Tns1, Top1, Tprg1l, Trappc13, Tsc22d4, Tspan3, Txn1, Tyrobp, Uba2,
Ufsp2, Uhrf2, Umod, Uqcrh, Use1, Vdac2, Vdac3, Vegfa, Vmp1, Wdr13, Wdr18, Wls, Wsb2, Xpo7, Ybx1, Ybx3, Ypel3, Zc3h15-ps3, Zfand6, Zfp36l1, Zfp410
